Silenced gene: FAF2
Species: Homo sapiens
Database: CM4AI KOLF21J CRISPRi Gene Perturbation Atlas, Harmonizome

Up-regulated genes (293):
PLEKHS1, ASAH2, DAGLA, TUBA4B, ACCS, ZNF34, ZNF708, GNRHR, ZCCHC18, SLC25A41, RNF39, TCERG1, HES2, PLPP4, AXDND1, GSTK1, TMED6, ALOXE3, ACKR3, KLHL33, UQCC2, OSGIN1, GP1BA, HPD, H2AC15,
IL18, SDR16C5, SAXO3, ALDH8A1, ISM2, MYO18A, MAGEC3, CEBPE, ST8SIA4, MYCBP, LCN2, CIMAP2, DHRS2, GABRR3, TMT1B, CHRM5, RHBDL1, HPGD, LOC122539214, CHRNB4, DPYSL4, NSMCE2, OIT3, HSPB6, STARD6,
GPR18, ANXA8, KYNU, RASSF10, CCDC121, SVOP, PRR22, SLC51B, KCNJ15, HSD3B7, ANXA2R, PCDH20, IP6K2, DGCR6, SMIM47, CIMIP7, BCL2, SLC4A1, CDK20, TTC22, PKHD1L1, GALNT5, FAM3D, SIM1, HES3,
C20orf204, IGLON5, MATN4, TMEM89, PTCH2, NNAT, LRRC55, LRRC24, GP1BB, CSAG3, PON1, CHAC1, OR52N4, PRRT1, FAM194C, CA5A, GTPBP8, GABBR2, CLDN23, CACNA1G, FBXO4, CIST1, GFRA3, PLET1, NWD1,
SOX30, THOC6, CYP2C18, SPEF1, VAT1L, TMEM190, SLC45A4, ATP7B, CALCA, RSPH14, ADAM8, PALMD, MEI1, OVCH2, MAGEA4, LRRK2, APC2, A3GALT2, KIF21B, RHOC, COL15A1, ETV2, SLCO1B1, CMTM2, GRIN2C,
RAB9B, POLG2, MMD, CLSTN2, PRB2, CELA2B, NUDT17, GCSAM, SNPH, ZNF624, MT1A, RIMS1, HBG2, NLRP1, LIX1, ADH6, TMPRSS11E, PNLIPRP2, GALNT9, GRIK4, FGF9, PGR, MAB21L3, SMIM45, FFAR4,
C2orf80, FGF12, SLC16A6, KLK6, PCDHB13, APOA1, GULP1, CD7, FOXP2, GLS, PRSS3, AQP6, ADAMTS18, C11orf52, UBC, LYPLAL1, FAM216B, C11orf91, UVRAG, CD58, TMEM71, CCDC166, ERFL, TNNI1, ZC3H11A,
JPH2, CTNNBL1, PANX1, EGF, MYLK4, MYBPHL, GET4, CRX, PHGR1, GPD1L, DLX3, SLC6A18, GABBR1, ROPN1L, BMP5, EDA, FOXI2, PLD5, CBR4, CCDC198, KNG1, SDF2, FGF22, TNR, FAM167B,
HBA1, DNASE2B, ASIC3, BPIFB1, CRYBB3, ADAMTS20, GPRASP3, NLRP3, KCTD11, TMIGD3, SLC5A2, CXCL2, COXFA4L2, SAP30, PROX1, ARPC3, PHOSPHO1, IL23R, CAMK1G, ARSI, JAKMIP1, GIMAP4, SCIN, CORO1A, FNDC8,
VN1R1, SYAP1, IGFBP7, SESTD1, GNGT2, ACTR2, ZMAT2, IL17C, AKNAD1, COX8C, MEIS1, ADAP1, RGS9, CERKL, HAUS3, SHF, ZNF423, GPHRB, GDNF, TNNI2, SMG5, FLT3, LOX, OPN3, MISP3,
RAB40A, GPR146, GATA6, DGUOK, LRRN4CL, FAM9B, PPP4R4, EVL, LMNTD2, CORO6, AMIGO1, ZNF471, ACSL1, MYMK, SULT1A3, MAP3K6, NLK, POP4, ASIC1, CIMIP2B, FBXO15, LTB, PCDH17, FSTL3, CERS3,
POU5F2, LMO2, ASPG, CDKN2D, SNRNP200, CCDC177, STEAP2, ARHGAP30, SLC35F4, PROKR2, FLRT2, ALS2CL, KCNK13, TGM6, CCNO, DCT, LST1, TMIGD2
